# LJP005 MDAMB231 3H-CYT387-3.33

Organism: Homo sapiens
Source: Enrichr library LINCS L1000 Chem Pert
Set type: genes differentially expressed after treatment with a drug or compound
Resource: https://clue.io/

Up-regulated or higher (45):
HPGD, COL6A3, JCHAIN, ARHGEF2, COL3A1, HLA-DQA1, SST, CA2, ZNF91, ACSL5, TSC22D3, TPST2, OLFML3, IGL, CASK, MUC4, ADGRG1, IGHM, DDIT4, PRSS8, DCN, SPRY1, GJA1, DLK1, CPM,
SERPINF1, FSCN1, CD36, CXCL13, BHLHE40, DUSP6, PCOLCE, KLF10, TRAC, MAOB, LPL, PDGFRA, CTSH, TSC22D1, SOX4, ITGA3, LPAR1, EIF5A, CRABP2, OBSL1

Down-regulated or lower (32):
- ADAM23 (ADAM metallopeptidase domain 23)
- ADO (2-aminoethanethiol dioxygenase)
- ADRB2 (adrenoceptor beta 2)
- AGR2 (anterior gradient 2, protein disulphide isomerase family member)
- ANKRD1 (ankyrin repeat domain 1)
- BAMBI (BMP and activin membrane bound inhibitor)
- BGN (biglycan)
- BMP4 (bone morphogenetic protein 4)
- CALB1 (calbindin 1)
- CDK5R1 (cyclin dependent kinase 5 regulatory subunit 1)
- CFLAR (CASP8 and FADD like apoptosis regulator)
- FRZB (frizzled related protein)
- FZD7 (frizzled class receptor 7)
- GADD45B (growth arrest and DNA damage inducible beta)
- GPM6A (glycoprotein M6A)
- GREM1 (gremlin 1, DAN family BMP antagonist)
- LTF (lactotransferrin)
- MFAP5 (microfibril associated protein 5)
- PLCB4 (phospholipase C beta 4)
- PROM1 (prominin 1)
- SCGB1D2 (secretoglobin family 1D member 2)
- SCGB2A2 (secretoglobin family 2A member 2)
- SLC1A1 (solute carrier family 1 member 1)
- SPOCK1 (SPARC (osteonectin), cwcv and kazal like domains proteoglycan 1)
- SRGN (serglycin)
- SRSF6 (serine and arginine rich splicing factor 6)
- SULF1 (sulfatase 1)
- TCN1 (transcobalamin 1)
- THSD7A (thrombospondin type 1 domain containing 7A)
- TKTL1 (transketolase like 1)
- TSPAN8 (tetraspanin 8)
- ZIC1 (Zic family zinc finger 1)
